PET100
Homo sapiens, CM4AI KOLF21J CRISPRi Gene Perturbation Atlas, Harmonizome

Up-regulated genes (256):
AANAT, ABCG4, ABTB1, ACAN, ACSL5, ADAM21, ADGRA2, ADO, ADPRM, AMDHD1, ANKRD23, ANKRD37, ANKRD63, ANXA9, AP5Z1, APOB, APOL3, ARHGAP9, ARHGEF38, ARL11, ARSK, ATP5MGL, ATP6V1C1, B3GALT2, BCDIN3D,
BDKRB2, BMP3, BTBD1, C17orf114, C1QTNF12, C5AR1, C9orf152, CACNA1I, CADM1, CAPN13, CAPN7, CAPZB, CARD14, CATSPERD, CCDC13, CCDC152, CCDC159, CCDC177, CCN3, CCNB3, CD247, CD38, CD80, CDC42SE2, CELF6,
CEP57L1, CFAP144, CFAP157, CFAP61, CGB7, CHRNB4, CIMAP1B, CIMAP1D, CIMAP2, CLDN23, CLEC4C, CNBD1, CNGB3, COL16A1, COPZ2, CPO, CR1L, CTNND1, CXCL13, CYB5R1, DACH1, DAO, DCLK2, DDX47, DECR2,
DENND1C, DPF3, DPY19L4, DSP, DUSP9, ELOVL3, ELP3, ERGIC2, ERICH6B, ERVV-2, EXOC3L2, EZHIP, F5, FAM131C, FAM229A, FBLL1, FBXO15, FGFBP3, FOXO3B, FXYD3, GBX1, GFRA1, GFY, GHRHR, GLIPR1,
GLOD4, GNG3, GOLGA7B, GPRC5D, GPRC6A, GPSM3, H3C4, HBEGF, HCK, HELT, HFE, HIGD1B, HSBP1L1, HSPB2, HTR4, IFT70A, IKZF1, IMPG1, IQUB, IZUMO1, KBTBD8, KCNH1, KCNJ10, KCNK13, KIFC2,
LAMA4, LCNL1, LDHC, LEAP2, LHCGR, LRRC19, LYG2, MAFF, MAPK14, MARCHF3, MAST2, MESP2, METTL21C, MPIG6B, MRAP, MYEOV, MYORG, NAIF1, NBPF11, NCK2, NCR3LG1, NOX3, NPIPA8, NPY5R, NTF4,
NTMT2, NUTM2G, OCA2, OCLN, OPRL1, OR2A12, OR2AG1, OR52N2, OTUD6A, OXSM, OXT, P2RX1, PARP9, PBX1, PCDHB4, PCDHGA8, PCSK4, PHEX, PHOX2A, PIGO, PITX3, PLAAT5, PLCXD2, PNMA3, PNMA8B,
POLR2B, PON3, POU2F3, PRAM1, PRELP, PRG4, PRODH, PROSER1, PRRT1, PRSS55, PRXL2B, PSORS1C1, PTGDR, PTPN22, PVRIG, PYGO1, QRICH1, RAB9B, RAVER2, RFK, RGPD5, RHCE, RHOB, RIIAD1, RLN3,
RNASEL, RPL3L, RSAD2, RSPH10B2, RTN4RL1, RUNX3, SFRP4, SFTPD, SH3RF2, SHISA7, SIPA1L1, SKA1, SLC22A9, SLC23A1, SLC35D3, SLC37A2, SLC9A2, SMAD9, SNAI1, SNAI2, SPATA12, SPDYE6, STK38L, TAS2R19, TAS2R30,
TBXA2R, TEDC1, TGFBR3L, THBS3, THSD8, TLCD2, TMED6, TMEM150B, TMEM179, TMPRSS9, TMSB15C, TP63, TP73, TSPYL6, TUBA8, UNC13C, UPK3BL2, USH2A, VASH1, VPS37D, VSIG10L2, ZCCHC7, ZDHHC11B, ZFP92, ZMYM6,
ZNF284, ZNF383, ZNF564, ZNF57, ZNF582, ZNF99
